# CPC006 HA1E 6H-gemcitabine-0.08

Organism: Homo sapiens
Source: Enrichr library LINCS L1000 Chem Pert
Set type: genes differentially expressed after treatment with a drug or compound
Resource: https://clue.io/

Up-regulated or higher (91):
- ABAT (4-aminobutyrate aminotransferase)
- ABCA1 (ATP binding cassette subfamily A member 1)
- ADM (adrenomedullin)
- AGPAT1 (1-acylglycerol-3-phosphate O-acyltransferase 1)
- ALDOB (aldolase, fructose-bisphosphate B)
- AMZ2 (archaelysin family metallopeptidase 2)
- ASRGL1 (asparaginase and isoaspartyl peptidase 1)
- ATP13A3 (ATPase 13A3)
- ATP5F1E (ATP synthase F1 subunit epsilon)
- ATP6V0C (ATPase H+ transporting V0 subunit c)
- AURKA (aurora kinase A)
- BATF (basic leucine zipper ATF-like transcription factor)
- BMAL1 (basic helix-loop-helix ARNT like 1)
- C6orf47 (chromosome 6 open reading frame 47)
- CACNA1G (calcium voltage-gated channel subunit alpha1 G)
- CAPZB (capping actin protein of muscle Z-line subunit beta)
- CAT (catalase)
- CD320 (CD320 molecule)
- CDK1 (cyclin dependent kinase 1)
- CDKN1A (cyclin dependent kinase inhibitor 1A)
- CEP76 (centrosomal protein 76)
- CHRNA3 (cholinergic receptor nicotinic alpha 3 subunit)
- CMAS (cytidine monophosphate N-acetylneuraminic acid synthetase)
- CNDP2 (carnosine dipeptidase 2)
- CNOT4 (CCR4-NOT transcription complex subunit 4)
- CRB1 (crumbs cell polarity complex component 1)
- CRELD2 (CRELD disulfide isomerase 2)
- DDX3X (DEAD-box helicase 3 X-linked)
- DPP4 (dipeptidyl peptidase 4)
- DSG2 (desmoglein 2)
- DTNA (dystrobrevin alpha)
- DTNB (dystrobrevin beta)
- DUSP7 (dual specificity phosphatase 7)
- ECHDC1 (ethylmalonyl-CoA decarboxylase 1)
- ECPAS (Ecm29 proteasome adaptor and scaffold)
- EPS8L2 (EPS8 signaling adaptor L2)
- ESR1 (estrogen receptor 1)
- ETF1 (eukaryotic translation termination factor 1)
- F7 (coagulation factor VII)
- FAM162A (family with sequence similarity 162 member A)
- FUT9 (fucosyltransferase 9)
- GLO1 (glyoxalase I)
- GMFB (glia maturation factor beta)
- H3C8 (H3 clustered histone 8)
- HAVCR1 (hepatitis A virus cellular receptor 1)
- HSPA13 (heat shock protein family A (Hsp70) member 13)
- HSPB6 (heat shock protein family B (small) member 6)
- IFNA2 (interferon alpha 2)
- IFT81 (intraflagellar transport 81)
- IL6ST (interleukin 6 cytokine family signal transducer)
- ITCH (itchy E3 ubiquitin protein ligase)
- ITSN1 (intersectin 1)
- JAK3 (Janus kinase 3)
- KCND3 (potassium voltage-gated channel subfamily D member 3)
- KIAA0319L (KIAA0319 like)
- KLHL27 (kelch like family member 27)
- KPNA6 (karyopherin subunit alpha 6)
- LAX1 (lymphocyte transmembrane adaptor 1)
- LHCGR (luteinizing hormone/choriogonadotropin receptor)
- NCK1 (NCK adaptor protein 1)
- NET1 (neuroepithelial cell transforming 1)
- NFIB (nuclear factor I B)
- NPHP4 (nephrocystin 4)
- NR0B1 (nuclear receptor subfamily 0 group B member 1)
- NR0B2 (nuclear receptor subfamily 0 group B member 2)
- NUMA1 (nuclear mitotic apparatus protein 1)
- P4HTM (prolyl 4-hydroxylase, transmembrane)
- PLCE1 (phospholipase C epsilon 1)
- PLP1 (proteolipid protein 1)
- PLS3 (plastin 3)
- PLSCR2 (phospholipid scramblase 2)
- PLSCR4 (phospholipid scramblase 4)
- PLXNB1 (plexin B1)
- PLXNC1 (plexin C1)
- PODXL (podocalyxin like)
- PPID (peptidylprolyl isomerase D)
- PRDM2 (PR/SET domain 2)
- PRPF4 (pre-mRNA splicing tri-snRNP complex factor PRPF4)
- RASA1 (RAS p21 protein activator 1)
- RPL31 (ribosomal protein L31)
- SIGLEC8 (sialic acid binding Ig like lectin 8)
- SLC29A1 (solute carrier family 29 member 1 (Augustine blood group))
- SLC30A10 (solute carrier family 30 member 10)
- SNAPC3 (small nuclear RNA activating complex polypeptide 3)
- SOD2 (superoxide dismutase 2)
- SPDEF (SAM pointed domain containing ETS transcription factor)
- SPICE1 (spindle and centriole associated protein 1)
- SPPL2B (signal peptide peptidase like 2B)
- SQLE (squalene epoxidase)
- SRC (SRC proto-oncogene, non-receptor tyrosine kinase)
- STUM (stum, mechanosensory transduction mediator homolog)

Down-regulated or lower (68):
- AAGAB (alpha and gamma adaptin binding protein)
- ADSL (adenylosuccinate lyase)
- AFF1 (ALF transcription elongation factor 1)
- AGK (acylglycerol kinase)
- AKR1C2 (aldo-keto reductase family 1 member C2)
- ALDH3A2 (aldehyde dehydrogenase 3 family member A2)
- AREG (amphiregulin)
- ASAP3 (ArfGAP with SH3 domain, ankyrin repeat and PH domain 3)
- ASGR1 (asialoglycoprotein receptor 1)
- ATP2C1 (ATPase secretory pathway Ca2+ transporting 1)
- ATP5PF (ATP synthase peripheral stalk subunit F6)
- ATP9B (ATPase phospholipid transporting 9B)
- ATXN2L (ataxin 2 like)
- B4GALT7 (beta-1,4-galactosyltransferase 7)
- BCL11A (BCL11 transcription factor A)
- BDKRB2 (bradykinin receptor B2)
- BEX4 (brain expressed X-linked 4)
- BMP15 (bone morphogenetic protein 15)
- C6 (complement C6)
- CALCB (calcitonin related polypeptide beta)
- CASK (calcium/calmodulin dependent serine protein kinase)
- CASP1 (caspase 1)
- CD7 (CD7 molecule)
- CDC14A (cell division cycle 14A)
- CDK5RAP3 (CDK5 regulatory subunit associated protein 3)
- CFLAR (CASP8 and FADD like apoptosis regulator)
- CHRNG (cholinergic receptor nicotinic gamma subunit)
- CLDN7 (claudin 7)
- CPS1 (carbamoyl-phosphate synthase 1)
- CUL5 (cullin 5)
- CXCR1 (C-X-C motif chemokine receptor 1)
- CYP4B1 (cytochrome P450 family 4 subfamily B member 1)
- DCHS2 (dachsous cadherin-related 2)
- DDR2 (discoidin domain receptor tyrosine kinase 2)
- DDX19A (DEAD-box helicase 19A)
- DDX31 (DEAD-box helicase 31)
- DKK3 (dickkopf Wnt signaling pathway inhibitor 3)
- DNMT3L (DNA methyltransferase 3 like)
- DR1 (down-regulator of transcription 1)
- EGR4 (early growth response 4)
- FFAR2 (free fatty acid receptor 2)
- FLOT1 (flotillin 1)
- GMDS (GDP-mannose 4,6-dehydratase)
- GSTZ1 (glutathione S-transferase zeta 1)
- IGFBP1 (insulin like growth factor binding protein 1)
- IGFBP2 (insulin like growth factor binding protein 2)
- IL17RC (interleukin 17 receptor C)
- IL1B (interleukin 1 beta)
- JMJD7 (jumonji domain containing 7)
- LRFN4 (leucine rich repeat and fibronectin type III domain containing 4)
- METRN (meteorin, glial cell differentiation regulator)
- MPC1 (mitochondrial pyruvate carrier 1)
- NALF2 (NALCN channel auxiliary factor 2)
- NFE2L2 (NFE2 like bZIP transcription factor 2)
- PDIA6 (protein disulfide isomerase family A member 6)
- PIN1P1 (peptidylprolyl cis/trans isomerase, NIMA-interacting 1 pseudogene 1)
- PRB1 (proline rich protein BstNI subfamily 1)
- PTPRC (protein tyrosine phosphatase receptor type C)
- RITA1 (RBPJ interacting and tubulin associated 1)
- RPP38 (ribonuclease P/MRP subunit p38)
- SGF29 (SAGA complex associated factor 29)
- SRCAP (Snf2 related CREBBP activator protein)
- SSBP2 (single stranded DNA binding protein 2)
- TALDO1 (transaldolase 1)
- TANC2 (tetratricopeptide repeat, ankyrin repeat and coiled-coil containing 2)
- VIPAS39 (VPS33B interacting protein, apical-basolateral polarity regulator, spe-39 homolog)
- VPS28 (VPS28 subunit of ESCRT-I)
- ZNF148 (zinc finger protein 148)
